Screen: Cell-essential genes in BICR 10
Species: Homo sapiens
Database: BioGRID ORCS
Description: Genes with a Scaled Bayesian Factor (BF) greater than 0 were identified as fitness genes (hits) for this cell line in this CRISPR screen. The modified BAGEL analysis computed gene-level BFs by the sgRNAs by averaging them instead of summing them. A 5% FDR threshold was used.
Cells: BICR 10 (Oral Squamous Cell Carcinoma Cell Line)
Setup: Timecourse, 14 Days
Phenotype: cell proliferation
Library: Human CRISPR Library v.1.1 (CRISPRn, knockout, Cas9)
Format: Pool, negative selection
Genes scored: 17995
Analysis: BAGEL
Hit criterion: Score.1 (Bayes Factor) > 0.0
Study: Behan FM (2019), PMID 30971826

Hits (1654):
SS18L2, RFC5, TUBGCP3, H2AC14, PFDN6, CARS1, BRF2, BIRC5, BCL2L2-PABPN1, BANF1, AURKB, ATP2A2, ARL2, ANAPC10, ANAPC1, ALYREF, ALDOA, ACTR10, ACTL6A, ABCE1, AARS1, TSLIG1, YRDC, YARS1, XRCC6,
XAB2, WEE1, WDR77, SKIC8, WDR33, VPS28, VCP, VARS1, UBL5, UBE2I, UBA52, U2AF1, POLR1F, TUBGCP4, TRAPPC3, TRAPPC1, TOP2A, TONSL, TICRR, THOC2, TCP1, TBC1D3F, STX5, SRSF2, SRP54,
SRP19, SPC25, SNRPG, SNRPF, SNRPE, SNRPD3, SNRPD1, SNRPA1, SNRNP200, SMU1, SMG6, SF3B5, SF3B3, SF3B6, SF3A3, SF1, SEH1L, SEC61A1, SEC13, SBDS, SARS1, RUVBL2, RTF2, RSL24D1, RRM1,
RPSA, RPS8, RPS7, RPS4X, RPS3, RPS29, RPS28, RPS23, RPS21, RPS19, RPS18, RPS16, RPS15A, RPS15, RPS12, RPLP0, RPL8, RPL7A, RPL7, RPL5, RPL38, RPL37A, RPL36, RPL34, RPL32,
RPL31, RPL30, RPL3, RPL27A, RPL26, RPL23A, RPL23, RPL21, RPL19, RPL18A, RPL17, RPL15, RPL13A, RPL13, RPL12, RPL11, RPA1, RHEB, RGPD6, RCC1, RANGAP1, RAN, RAC1, QARS1, PSMD6,
PSMB6, PSMB4, PSMB3, PSMB1, PSMA6, PSMA3, PSMA2, PSMA1, PRPF8, PRPF38A, PRPF31, PRPF19, PRELID1, PPIL2, POLR3B, POLR3A, POLR2K, POLR2G, POLR2D, POLR2B, POLR2A, POLD1, PMF1, PLK1, PKMYT1,
PHF5A, PHB2, PHB1, PGD, PCNA, PAFAH1B1, ORC6, NUTF2, NUP93, NUP85, NUF2, NUBP1, NSL1, NSF, NPIPA5, NOP58, SNU13, NEDD8, NCBP1, NCAPG2, NARS1, CIAO3, NAA50, NAA38, MIS12,
MFAP1, MED6, MED4, MED11, MCM7, MCM2, MARS1, MAK16, MAD2L1, LSM3, LSM2, LRR1, KPNB1, KIF23, KIF11, ISCU, IPO13, IGBP1, IARS1, HSPA9, HMGCS1, H2BC7, GSPT1, GPN2, GPN1,
GINS2, GINS1, GAPDH, FAU, CIAO2B, FAM86B1, ESPL1, ERH, EIF4E, EIF4A3, EIF3I, EIF3F, EIF2S3, EIF1AX, EFTUD2, EEF2, EEF1A1, DYNLRB1, DTL, DHDDS, DDX56, DARS1, CTDP1, CSE1L, CRNKL1,
CRKL, CPSF3, COPB2, CLP1, CKAP5, CHMP2A, CDK1, CDC7, CDC27, CDC16, CCT6A, CCT3, CCNK, MCM6, HNRNPL, GPX4, EPRS1, WDR43, SMC3, POLR2C, DDB1, SNW1, EIF3A, FARSB, WDR74,
SNRNP25, OGT, NUP160, RPS11, COPB1, YBX1, LSM7, HINFP, HAUS4, CNOT3, WDR75, PPAN, DHX8, SF3B2, BUB3, SMC4, MZT1, H2BC3, NHLRC2, NIP7, GTPBP4, SPC24, ECD, NCBP2, PNO1,
GINS4, DDX54, MED31, USP39, NUP88, METTL16, MDN1, CDT1, TARDBP, EIF2B5, TUBB, DAD1, HNRNPK, TOP3A, TRMT112, PSMC3, ILF3, ARF4, PSMD11, POLR3H, CDC42, SEC61G, TIMM9, ZBTB35, TSR1,
SRSF3, WDR1, NUP133, SNAPC3, RBX1, MED20, KIN, POTEM, POLR2H, USPL1, NIFK, EIF2B2, LYRM4, LONP1, SRSF7, MYH9, TNPO3, SF3B4, PRPF38B, TBL3, CHEK1, SMC1A, NPLOC4, LSM5, ATR,
SUPT16H, HAUS1, GTF2B, INTS11, ANAPC4, NRF1, COPS5, DBR1, SRSF1, RPAP1, CDC23, COPZ1, DDX20, NUS1, SNRNP27, RPA2, INTS4, TOPBP1, PUF60, EIF3B, TUBG1, RFC2, TTC27, UTP4, PPWD1,
TSR2, TBCD, EIF3CL, RPS5, RRN3, POLE, ANKLE2, PSMA7, RAD17, ATP6V1B2, GTF2E2, RPA3, MCM5, KARS1, TRAPPC8, PPIA, ALG11, POLR2F, CDC45, POLR3F, SSU72, PSMD12, CPSF2, ATP6V0C, ATP6V1A,
DHX9, PES1, BUD23, CDC6, ALG2, POLR3K, SLU7, RPS27A, RPS14, DDX49, PRC1, KAT8, TANGO6, PRMT5, FCF1, DNAJC9, RPS20, DHX15, RBMX, PDPK1, RACK1, TAF6, CDC37, USP5, PSMC6,
PSMC4, CCT8, ELL, SPCS3, AQR, RAD1, CCNA2, SACM1L, NOP16, WDHD1, NAPA, ABCB7, RPL6, THOC5, ERCC3, ISG20L2, RPL22, FERMT2, EIF6, UFD1, GTF2E1, RPLP2, NOP56, MYC, GEMIN5,
UTP6, THOC1, NAT10, CDC5L, THOC7, BCAS2, RPL7L1, RRS1, DCTN6, RPF2, NUP205, TERF1, ELOB, CHMP7, SPDL1, LAS1L, ICE1, SRSF11, PMF1-BGLAP, SNRPD2, DYNC1I2, BCL2L1, PSMB5, NUP43, PRPF4,
CENPM, NUCLEOLIN, EIF2B4, DMAP1, CFAP298, WDR70, ZNHIT2, NUP35, PAM16, COPS6, TRNT1, SF3B1, ERVW-1, PSMA5, NRDE2, DDX18, XRCC5, SUPT6H, PPP1R8, CENPW, SNAPC4, PRIM1, PSMD3, EIF3D, LARS1,
TRIM37, CHAF1B, DDX47, NUP155, UBR4, WDR3, MTOR, LTO1, MCM3AP, RPP38, LSM4, SART3, CHMP6, MEPCE, SKP1, TUBGCP2, PLA2G10, LUC7L3, RBMXL1, SUPT5H, MAT2A, DCTN3, UBTF, CDC123, PSMD1,
GGPS1, HAUS5, PPP4C, RSL1D1, EXOC3, TIMM10, RPL10A, NUDT21, RPLP1, EIF2B3, DDX11, CDK9, INTS5, DHX37, GPKOW, RACGAP1, CDC20, INTS6, PSMB7, HAUS3, RBBP8, TIMM23, ALG1L1P, RFC3, SYMPK,
NCAPD2, RPL35A, ANAPC2, PSMA4, CTR9, ABT1, INTS7, PFDN2, RPL36A, RPL18, UBA5, OSGEP, CRCP, DDX21, NEDD1, DUT, PDCD11, RAE1, HEATR1, WDR12, XRN2, POLR1B, RBM17, UBA1, COPA,
ATP6V1E1, FBXO42, MCM4, FIP1L1, POLR1H, HJURP, WDR18, ARIH1, PMPCA, MAD2L2, RBBP6, TIPARP, NOL9, MED21, ZNG1C, RBBP4, H2AC17, PNPT1, POLR2L, COPS8, IPO7, NOPCHAP1, ELP5, PREB, GTF3C1,
SNRNP35, PCID2, CSTF3, POLD2, RGPD2, PSMB2, SSRP1, RBM14, SRBD1, TPX2, AFG3L2, CDK11A, BYSL, U2AF2, SLC7A6OS, VPS25, NOL10, KRTAP5-10, PRAMEF6, UTP25, ETF1, TAF1B, SKA1, FZR1, MED22,
ZCCHC9, KNL1, NPAT, COPS4, PWP2, BRF1, URB2, TOP1, LTV1, CENPK, DONSON, POLA2, TP53RK, DDX27, PCBP1, MTREX, CTDNEP1, UPF1, TIMELESS, SNAPC1, CHMP3, EXOSC6, WDR46, INTS9, PDCD7,
NOP2, UXT, PABPN1, AURKA, CCND1, COPE, TUT1, IMP3, URI1, POLR2E, ARMC7, TRMT5, UBB, SDE2, SMC6, PLGLB2, RRAGC, SNAPC2, SAP30BP, RPL4, NRBP1, POP1, RPL35, TUBA1C, EIF3G,
DYNC1H1, YKT6, RPS6, RRM2, RPS9, POLR1C, GPS1, CIAPIN1, EIF4G2, TFIP11, DIMT1, HSPE1, MPHOSPH10, NAA15, EIF5, H2BC9, RPL14, INTS2, AHCTF1, GTF3C2, TRAPPC11, LSG1, PGGT1B, POLR2I, CENPN,
SPOUT1, PSMD14, WARS1, TXNL4A, SF3A1, RUVBL1, PPP1CB, FARSA, DSN1, DDX10, CCT2, YJU2, EIF2S1, COPS2, HAUS2, RPS2, UBE2M, ARCN1, PPP1R12A, NDOR1, PPP1R11, RRP1, ITGAV, MMS19, PDRG1,
EXOSC3, WDR82, CTCF, CDC73, SFPQ, HAUS7, GNL3L, SF3A2, HCFC1, EFL1, TRAPPC2, SDAD1, PSMD13, PKM, DHX36, HAUS6, SFSWAP, TTK, ATP6V0D1, EIF1AD, RBBP5, MED28, DTYMK, RBM22, GARS1,
DHX16, UTP20, RBM25, ZMAT2, EAPP, PPIL4, IPO11, RIOK1, THOC3, ZPR1, NOM1, CHCHD4, RRP7A, PSMD4, RCL1, SPCS2, PPP2R1A, CHERP, CAB39, ENO1, GTF2F1, RAD21, TARS1, CPSF1, SOD1,
EIF2B1, NOL8, RPS24, ING3, U2SURP, WBP11, KANSL2, LIN52, RICTOR, NDC1, RPP30, CCT7, TTC1, MSL1, LCE1E, RPS13, TXNL4B, FDX2, GMPPB, ARGLU1, CTNNBL1, PRMT1, POLR3C, SETD1A, NVL,
KCMF1, DCTN4, PNN, GOSR2, SAP18, CEP192, RAD51, FBXO5, SYS1, MTBP, EXOSC2, ARPC4, DKC1, EIF3C, VIRMA, GTF2A2, TBCB, SNUPN, RABGGTB, NSA2, RNGTT, ELP1, DCTN2, UFC1, TPT1,
TPR, DHX38, CCT5, USP37, SEM1, POP7, CNOT1, UBE2S, BCLAF1, NOC2L, UTP15, FAM32A, MYBBP1A, NOB1, CHMP4B, ATP6V1D, POLE2, NOL6, GABPA, RABL2A, RFC4, ZNG1A, BRIX1, SRRT, MED17,
POLA1, SMC2, PYROXD1, EIF5A, SCFD1, SRP68, DPH3, MASTL, POLD3, NUBP2, NUP107, BARD1, SNRPB, BANP, TUBGCP6, MMS22L, CUL3, NUP98, H2BC4, CSNK1A1, UTP18, SAE1, POLR2M, TIMM22, WTAP,
SNRNP70, TPRKB, EXOSC4, TAF7, TOMM22, SAMM50, GUK1, RRP9, CDC26, LAMTOR3, DDOST, DNAJA3, YAE1, ANAPC5, GRPEL1, GEMIN4, SMNDC1, MCRS1, NCAPH2, POLR3E, MED30, PAF1, PPP1R7, RIOK2, LSM6,
PKN2, DDX24, SNAP23, SBNO1, EIF4A1, PHAX, ELP4, UPF2, RPL10, COX17, RPL27, RPTOR, NCAPD3, BUD31, MT1E, CUL1, FBL, HMGCR, PFDN1, NUP214, WDR48, NKAP, SRCAP, ORC1, MAX,
PTTG1, SMC5, TVP23C-CDRT4, KRR1, IFITM3, MLST8, CLSPN, CCDC144NL, BMS1, RPAIN, NUP50, RNF113A, NMD3, UTP11, ESS2, ICE2, SGO1, NCAPG, RAD9A, KRTAP5-6, ATP6V1G1, NLE1, TUBA1B, GTF2F2, DDX52,
SON, AKIRIN2, PGAM4, DCTN5, CLNS1A, RMP64, SART1, PELP1, SIN3A, VPS18, RPN1, GINS3, RAP1B, CIAO1, RNF103-CHMP3, INTS8, METTL14, RPF1, HSPA8, IMP4, KRTAP5-11, HARS1, MCM10, DHFR2, WDR36,
PLK4, SMG7, RTEL1, HAUS8, RNMT, SRF, TSG101, PDCD2, RHOQ, SMG1, PTK2, MCM3, DYNLL1, CENPA, ZNF207, MED26, TRAPPC5, MVK, TAF1A, PFDN5, NGDN, HNRNPU, TOMM40, IARS2, URB1,
GTF2H3, SYF2, DNAJC17, CPSF6, CENPL, KRTAP4-11, NUP54, TRRAP, GGTLC2, TBP, NFE2L2, POMP, BET1, RNPS1, TAF1C, TSC22D2, H2BC8, HUS1, DR1, GNL3, ACTR3, CACTIN, PTPN23, PSMD2, ZNF335,
GBF1, USP17L5, ERCC2, POP5, TTI1, NDC80, WNK1, PAK1IP1, GRWD1, RBM39, POTEI, DBF4, SPRTN, SNAPC5, PRPF18, LAGE3, CDK7, MIS18BP1, CHAF1A, GAK, RABGGTA, RARS1, RPL28, ZNF830, ELP6,
HYPK, BORA, MRPL34, TGS1, ELOC, PDCL, H2AC6, ATP1A1, DNTTIP2, SUPV3L1, ELAC2, ORC4, GTF2H2C, PSMC1, DDX6, CAND1, TBCA, TTI2, GNL2, ACTB, YJU2B, ATRIP, FSAF1, SMARCA5, OPA1,
PCF11, CINP, ATP6V1C1, ELP2, H2BC15, RBM8A, FNTA, CHD4, ELP3, RPP14, MED18, BRD4, NAA10, UBA6, BCCIP, KRTAP9-4, CENPE, ORC3, DDX55, GPN3, EXOSC8, SENP6, CCDC59, ACTR2, RNPC3,
E4F1, KRTAP4-2, RPAP2, RRP15, PSMD7, RNF20, EXOSC9, RPP21, ZNF143, KIF18A, TIPIN, EIF3M, TPI1, THAP1, ZBTB17, DDX5, C19orf53, RPAP3, BOP1, TAF10, RNF8, ZNF407, VCL, 729574, MRPL45,
ENY2, TMA16, RBM33, LCE2A, RTF1, WDR5, PGAM1, TRIM49D1, ABCF1, ACIN1, EIF2S2, PISD, ATP6V1H, UTP23, C17orf75, MRGBP, ARPC3, CENPC, SKA3, DDX41, PRPF6, PGK1, NCAPH, ARID2, MCPH1,
ALG1, NAE1, ATXN10, RBM19, DUXA, NOP10, RNF4, INTS1, SKA2, LMNA, ITGB5, VDAC1, GTF3C3, AGAP6, SLC39A7, CTAGE9, HNRNPC, CWC22, GOLGA6A, INTS3, HDAC3, TRAPPC13, CSNK2B, BUB1, ACTR1A,
UBE2D3, TIMM44, TIMM13, CFAP20, NDUFAB1, ANAPC11, MRTO4, EEF1B2, PPP1R2, TSEN2, NOL12, RPE, NXF1, GTF2A1, KAT5, CDCA5, EXOSC5, NUP153, TEX10, SPDYE1, ZC3H8, POLR3D, NOC3L, CTU1, INCENP,
BUB1B, H3C8, MED27, URM1, EXOSC7, RANBP2, GTF3C5, IDI1, SVBP, POP4, ACTG1, TLK2, USP1, UTP14A, MED7, OCIAD1, SSB, CCAR1, SRSF6, EWSR1, LIN9, GTF2H1, CENPI, SMG5, NDE1,
TBCC, TAF1, SMARCB1, DSCR4, MOCS3, SNRPB2, MIX23, EIF4B, ESCO2, TAS2R46, UFM1, PNISR, NSMCE3, EIF1, H2BC12, TINF2, HEPN1, EBNA1BP2, CCNH, DNAAF10, PRP4K, MED10, LAMTOR2, PPP1R10, CCT4,
TFAM, GFER, NIT2, RPS10, FAM133B, H2AC12, TIMM29, UBE2NL, DDX39B, GEMIN7, DIS3, EAF1, BRAP, HSP90B1, USP10, RFC1, LPAR1, RMP24, LEMD2, H2BC13, MAGOH, EXTL3, PSMG4, AKR1B15, KRTAP21-1,
EXOC1, NOP14, RIC8A, CLASRP, SLBP, LCE2D, LCE2C, NIPBL, HUWE1, AFG2B, NUP62, NAA20, CCDC144A, PIGC, GMPS, ACTR6, PRPF40A, ADSS2, VHL, PRELID3B, SLMAP, TRIAP1, AMD1, PNKP, NELFA,
MCTS1, UBA2, CFLAR, GTSE1, SRRM1, EGR2, KANSL3, NCKAP1, ZNF431, YWHAZ, SLC9B1, FMC1-LUC7L2, DDX23, ATP5MF, NASP, KRTAP5-1, UBA3, ESF1, RFT1, H3-4, UBE2L3, MED29, PPAN-P2RY11, USP7, MPHOSPH8,
PTPN11, NFS1, PLRG1, MED14, NUFIP1, COX7B, CDCA8, RRP36, MAGEA2, HSCB, VCY, XPO1, RANBP1, PSMG3, KCNJ12, PMPCB, TELO2, SLC25A5, MAPKAP1, KANSL1, OSBP, DNM1L, DDX46, INTS12, RBM18,
RFPL4A, NDUFC2-KCTD14, EDF1, FAM86C1P, FBXW11, HMGN2, EFR3A, ORC5, MRPL36, FAR2, VRK1, ASCC3, GGTLC1, RRAGA, KTI12, AK6, FRG2C, SAT2, TACC3, FGFR1, NUMA1, COXFA4, FNBP4, MTIF2, LENG8,
CMPK1, VPS13D, TXN, HNRNPH1, PIK3CA, ZNF593, RNF40, RAMAC, POM121C, NUP37, STX18, TSEN54, PIGY, TAF1D, POTEJ, PSMC2, H2BC11, PRAC1, H3C4, RBM42, ZFC3H1, SPANXA2, PUM2, HSPA5, CEBPZ,
TCEAL9, PPIAL4G, POLR1D, MRPS14, SRFBP1, NOL7, GEMIN6, TCERG1, ZC3H13, CRCT1, PRPF3, LIMS3, TUBG2, KRTAP5-8, KIF4A, WBP1, HMGB3, PTPN20, PAQR8, PRDM10, NUDC, SUDS3, INTS10, CD8B, WWTR1,
KCTD10, ARFRP1, ZMAT5, ECT2, RBMX2, ZWINT, IK, SHQ1, KRT86, SRP14, SRPRA, CDC40, DNAJC8, TMEM183A, POLQ, LDHA, BUD13, EIF5AL1, DDA1, SOFU1, HK2, PWWP3B, AZGP1, EXOC4, LLPH,
VBP1, SLC35B1, OTOP1, CSTF1, GEMIN8, HTATSF1, DDX59, THAP5, CDK6, EIF5B, YWHAG, BRD8, PPP2R2B, CCDC174, STRAP, PDE4D, EEF1G, MCMBP, MRPL24, SDHC, POMZP3, SUCLA2, COPG1, ADAT3, NKAPD1,
CMC1, FGFR1OP2, NFYC, POTEG, H4C9, HMGA1, TSEN34, SCARF1, PNMA6A, DEFB4A, RPN2, IMPDH2, MTFMT, NHP2, DPCD, ASIC1, LAMTOR4, LUC7L2, AFG2A, TEAD1, SARNP, TAF5, YWHAE, CNOT7, MAGED4,
NAA25, PPP1CA, KRT14, ARHGAP11A, INTS14, GLE1, PPP2R2A, GTF3A, RPL36AL, FXN, RSPH9, EIF4G1, TAF12, PFN1, ATP6V0B, EIF3E, POLR1A, H2BC5, MOB4, CTU2, AP3M2, DAP3, ANXA8L1, EEF2KMT, NXPE3,
EIF1AY, ZNF705D, LCE1F, RBM28, RPL26L1, LIN7C, SRSF10, ORC2, TBC1D10C, FANCM, TLN1, NFYB, KRTAP9-3, CCNL1, KRTAP4-7, BDP1, NACA, SNRNP40, GAGE12H, ISY1, DDX3X, CEP97, HNRNPM, MRPL17, AAMP,
BRD7, GLRX3, KRTAP4-8, CDK2, SNRPA, TBCE, YEATS2, DYDC1, BNIP1, ATP6V1F, ERCC6-PGBD3, MARS2, H3C11, CDS2, SLX4, MTERF3, FAM91A1, REV3L, GON4L, SSX5, PWP1, RSAD1, TYW1B, MAEA, POLR1E,
RMND5A, NPEPPS, ATP5MG, EXOC5, DYNLL2, EDC4, ALDH9A1, BRD2, ARID4B, MED8, AKTIP, TRMT6, H2BC6, ILF2, RAB7A, NEK1, PABIR1, PDCD5, TAAR1, MRPL4, CCDC12, BIRC6, SMARCE1, EDDM3B, RNF11,
EFHD2, TOMM20, TOR1AIP2, RPL37, RIMBP3B, RBM15, DRD5, C5orf15, ACAP2, NSMCE2, UBE2V1, TAX1BP3, INO80, ZC3H18, ZNHIT6, H2AC7, MTNAP1, KMT5A, STK3, GTF3C4, SURF6, CEP104, ZFP36L1, DOHH, COP1,
ITM2B, NRAS, NSUN4, YTHDC1, EGLN1, ODF1, ZNF236, SEC11A, ARHGAP19, WDR24, BAG4, CASTOR3P, TMED10, PPP1R15B, TUFM, KRTAP5-3, MRPS22, CTAG1B, GPHRB, PRDX3, OIP5, RAB1A, FKBP1A, TAF4B, MRPL58,
PSMD8, CHTOP, ZNF730, UBAP1, LGALS7B, SHLD2, GNG5, RAB6A, NDUFB1, ARMC10, COG3, TUBGCP5, ZNF705G, RPL24, CAPRIN1, ACTR8, BACC1, HIF1AN, DHFR, SCG5, AP2M1, SPRR1B, BRI3, CMC2, AATF,
CKS2, LMNB1, NDUFB3, NFE2L3
